# GSE210580_5_v_11_rag2_mouse

Organism: Mus musculus (genes given as human orthologs)
Source: Harmonizome dataset RummaGEO Gene Perturbation Signatures
Set type: gene perturbation
Association: gene-gene perturbation associations by differential expression of genes across RNA-seq samples from NCBI GEO
Measurement: gene expression by RNA-seq

microglia control pair cerebral cortex rag2 sex male vs astrocyte ko pair cerebral cortex rag2 / sex female (RummaGEO, )

Decreased expression (1349):
ABCA9, ABCB1, ABCC1, ABCC3, ABCG2, ABHD12, ABL2, ABRACL, ACBD3, ACOD1, ACOX3, ACP2, ACP5, ACSL5, ACTB, ACTG1, ACTN1, ACTR2, ACTR3, ACVRL1, ADAM15, ADAM17, ADAM28, ADAP2, ADCY7,
ADGRE1, ADORA3, AEBP2, AFF4, AFP, AFTPH, AHNAK, AIF1, AIM2, AKAP13, AKNA, ALAS1, ALOX5, ALOX5AP, AMZ1, ANKRD13A, ANKRD33B, ANKRD44, ANXA3, ANXA4, ANXA7, APBB1IP, APOB, APOBEC1, APOBEC3H,
APOBR, ARAP1, ARAP3, ARCN1, ARF1, ARF6, ARHGAP11A, ARHGAP15, ARHGAP17, ARHGAP22, ARHGAP25, ARHGAP27, ARHGAP30, ARHGAP45, ARHGAP9, ARHGDIA, ARHGDIB, ARHGEF1, ARHGEF2, ARHGEF6, ARID3A, ARID3B, ARID5B, ARIH2, ARL13B,
ARL4C, ARL5C, ARL8B, ARMC7, ARPC1B, ARPC2, ARPC4, ARPC5, ARRB2, ARSB, ARVCF, ASB10, ASB2, ASCC3, ASL, ASTL, ATF1, ATF3, ATF4, ATF6, ATG16L2, ATP13A3, ATP1A1, ATP2B1, ATP6V0C,
ATP6V1A, ATP6V1B2, ATP6V1C1, ATP8A2, AZIN1, B2M, B3GALNT1, B4GALT1, B4GALT5, BAIAP2, BAIAP2L1, BANK1, BASP1, BATF, BATF3, BAZ1A, BBC3, BCL10, BCL2L1, BCL2L11, BCL3, BCL6B, BCOR, BEST1, BID,
BIN1, BIRC2, BLNK, BMP2K, BRD2, BRI3, BRIP1, BRPF1, BST2, BTAF1, BTG1, BTK, BZW1, C16orf54, C1orf54, C1QA, C1QB, C1QC, C3AR1, C5AR1, C5AR2, C6orf62, C9orf72, CACNA1S, CACNB2,
CACUL1, CALHM6, CALM2, CAMK1, CAMKK2, CAP1, CAPG, CAPN3, CAPRIN1, CAPZA1, CAPZA2, CAPZB, CARD19, CARD9, CASC3, CASP8, CASS4, CAST, CBL, CCDC93, CCL2, CCL22, CCL24, CCL5, CCND1,
CCNL1, CCNT1, CCR1, CCR7, CCRL2, CD14, CD164, CD180, CD22, CD244, CD276, CD300A, CD300LB, CD33, CD34, CD36, CD37, CD40, CD44, CD48, CD5, CD52, CD53, CD68, CD72,
CD74, CD79B, CD80, CD82, CD83, CD84, CD86, CD9, CDC37, CDC42, CDCA4, CDK13, CDK5R1, CDK6, CDKN1A, CDS1, CDT1, CEBPA, CEBPB, CEBPG, CEBPZ, CEP170, CEP85, CERK, CERS6,
CFAP74, CFH, CFL1, CFLAR, CGAS, CHD1, CHD2, CHN2, CHST15, CIC, CISH, CITED2, CLCF1, CLEC4D, CLEC5A, CLEC7A, CLIC1, CLIC4, CLINT1, CLIP2, CLN5, CLN8, CLTA, CLTC, CMKLR1,
CMTM3, CMTM6, CMTM7, CNDP2, CNOT2, COL15A1, COL27A1, COLGALT1, CORO1A, CORO1B, CORO1C, CORO2A, COTL1, CPD, CREB1, CREB5, CREG1, CRK, CRTC2, CRYBB1, CRYBG3, CRYL1, CSF1, CSF1R, CSF2RB,
CSF3R, CSK, CSMD3, CSRNP1, CST7, CSTB, CTDNEP1, CTDP1, CTSA, CTSB, CTSC, CTSD, CTSH, CTSS, CTSZ, CTTNBP2NL, CX3CR1, CXCL16, CXCR5, CXorf65, CYB561A3, CYBA, CYBB, CYFIP1, CYRIB,
CYTH4, CYTIP, DAB2, DAGLB, DAPP1, DCLRE1C, DDI2, DDX21, DDX5, DDX54, DDX6, DENND1C, DENND2C, DENND4A, DENND4B, DENR, DEPP1, DGKD, DHX15, DHX9, DNAJB13, DNAJC13, DNAJC21, DOCK10, DOCK11,
DOCK2, DOCK4, DOCK8, DONSON, DOT1L, DSE, DTX4, DUSP1, DUSP16, DUSP2, DUSP3, DUSP5, DUSP7, DYRK1A, DYRK2, DYRK4, EAF1, EBI3, ECSCR, EDEM1, EDN1, EEF1A1, EEIG2, EFHD2, EGR1,
EGR2, EGR3, EHBP1L1, EHD1, EHD4, EIF3A, EIF4A1, EIF4G2, EIF5, ELF1, ELF2, ELF4, ELK3, ELK4, ELL2, ELMO1, ELOA, EML4, EMP1, EMP3, ENG, ENTPD1, ENTPD7, EPB41L2, EPHA2,
ERO1B, ERP27, ERP29, ERRFI1, ESYT1, ETF1, ETS1, ETS2, ETV3, ETV6, EVI2A, EVI2B, EWSR1, EXOC5, F11R, FAM133B, FAM13B, FAM167B, FAM78A, FAM91A1, FAS, FAU, FBLIM1, FBRS, FBXW11,
FCER1G, FCGR1A, FCRL2, FERMT3, FES, FEZ2, FGD2, FGD3, FGL2, FHAD1, FHL3, FHOD1, FILIP1L, FLI1, FLII, FLNA, FMNL1, FMNL3, FNDC7, FNIP1, FNIP2, FOLR2, FOSB, FOSL1, FOSL2,
FOXP1, FPR1, FRMD4B, FRRS1, FSCN1, FTL, FURIN, FUS, FYB1, FZR1, G3BP1, GAB2, GABPB1, GADD45B, GALNT7, GAS2L3, GATAD2A, GBGT1, GCH1, GCNT1, GFM2, GGA3, GGTA1, GIT2, GLA,
GLIPR1, GLRX, GLS, GMFG, GMIP, GNA13, GNA15, GNG10, GNG2, GNGT2, GNL3, GNS, GOLM1, GPR132, GPR137B, GPR157, GPR183, GPR65, GPR84, GPSM3, GPX1, GRAMD1A, GRB2, GRIPAP1, GRN,
GSDMD, GSE1, GSPT1, GTPBP4, GUSB, GXYLT1, H3-3B, HAVCR2, HCAR2, HCK, HCLS1, HCST, HDLBP, HEATR1, HEATR5A, HERPUD1, HEXA, HEXB, HIF1A, HILPDA, HK2, HK3, HLA-DMA, HLA-DOA, HLA-DOB,
HLA-DQA1, HLX, HMGA1, HMGN2, HMOX1, HNRNPA1, HNRNPF, HNRNPH2, HNRNPK, HPGD, HPGDS, HPS3, HPS4, HS6ST1, HSDL1, HSP90AB1, HSPA5, HVCN1, ICAM1, ICOS, ICOSLG, IER3, IER5, IFI30, IFIH1,
IFITM10, IFNAR1, IFNAR2, IFNB1, IFNGR1, IFNGR2, IFRD1, IFTAP, IGF2BP2, IGFBP4, IGSF6, IK, IKZF1, IL10, IL10RA, IL10RB, IL12B, IL13RA1, IL17RA, IL1B, IL1RN, IL21R, IL2RG, IL4R, IL6R,
IL6ST, IL7R, INPP4B, INPP5D, INSL3, IPO7, IQGAP1, IRF4, IRF5, IRF8, ISG20L2, ISYNA1, ITGA5, ITGA9, ITGAM, ITGAX, ITGB1, ITGB2, ITGB5, ITM2B, ITPKC, ITPRIP, ITPRIPL1, ITPRIPL2, IVNS1ABP,
JAK1, JAK2, JDP2, JMJD1C, JPT1, JUNB, JUND, KANSL1, KATNA1, KBTBD2, KCNK13, KCNK6, KCTD12, KCTD20, KDM2B, KDM6B, KDM7A, KLF10, KLF13, KLF2, KLF3, KLF6, KLHL38, KLHL6, KLK8,
KPNA4, KRAS, LACC1, LAG3, LAPTM5, LARP4B, LASP1, LCP1, LCP2, LDLRAD4, LGALS9, LGMN, LIMD2, LIPH, LITAF, LMNA, LONRF1, LOX, LPCAT2, LPIN2, LPL, LPXN, LRCH1, LRCH4, LRRC25,
LRRC3, LRRC59, LRRC8D, LRRFIP1, LRRK1, LSP1, LTB, LTC4S, LY6E, LY86, LY9, LYL1, LYN, LYSET, M6PR, MAF, MAFB, MAFF, MAFG, MAFK, MALT1, MAML1, MAN1A1, MAN1A2, MAN2B1,
MAN2B2, MANF, MAP2K3, MAP3K1, MAP3K11, MAP3K14, MAP3K2, MAP3K3, MAP3K8, MAPK6, MAPKAPK2, MAPKAPK3, MARCKS, MARCKSL1, MATCAP1, MBNL1, MCEMP1, MCL1, MCTP1, MED11, MED7, MEF2A, MEF2C, MEF2D, MEFV,
MEOX1, MEX3C, MFNG, MFSD1, MFSD12, MGAT4A, MGAT4B, MIDEAS, MKNK1, MKNK2, MLLT6, MLPH, MLXIP, MLXIPL, MMP13, MOB1A, MOB1B, MOB3A, MPG, MRC1, MREG, MS4A4A, MSN, MSS51, MTA2,
MTCL2, MTDH, MTHFS, MTMR10, MTMR12, MTMR14, MVP, MYADM, MYADML2, MYBPC3, MYC, MYD88, MYH9, MYLIP, MYMK, MYO18B, MYO1B, MYO1C, MYO1F, MYO1G, MYO9B, N4BP1, N4BP2L1, NAA15, NAA50,
NAB2, NABP1, NARS1, NCF1, NCF2, NCF4, NCKAP1L, NCOA3, NCOA5, NDEL1, NDFIP2, NDST2, NEK6, NES, NEURL3, NFAM1, NFATC1, NFATC2, NFE2L2, NFIL3, NFKB1, NFKB2, NFKBIA, NFKBIB, NFKBID,
NFKBIE, NFKBIZ, NFYA, NHLRC3, NIBAN1, NIBAN2, NINJ1, NKTR, NLRP1, NLRP3, NOC2L, NOD1, NOD2, NOP58, NPC2, NPL, NPNT, NRAS, NRP2, NRROS, NUAK1, NUAK2, NUCLEOLIN, NUMB, NUP62,
NUP98, OCSTAMP, OLFM4, OLFML3, OPTN, ORAI2, OSBPL8, OSM, OSTF1, OTUD1, OTULINL, P2RX7, P2RY12, P2RY13, P2RY6, P3H2, PABPC1, PACC1, PACSIN2, PAF1, PAK2, PALD1, PAN3, PARP14, PARVG,
PATL1, PCBP1, PCF11, PCNA, PCYT1A, PDCD6IP, PDE3B, PDGFA, PDGFB, PDIA6, PEG10, PELI1, PFKFB3, PFN1, PGS1, PHYHD1, PIAS4, PICALM, PIEZO1, PIK3AP1, PIK3CB, PIK3CD, PIK3CG, PIK3R5, PIK3R6,
PIM1, PIP5K1C, PITPNA, PKN1, PKNOX1, PLA2G15, PLAGL2, PLAU, PLAUR, PLBD1, PLCB2, PLCG2, PLCL2, PLD1, PLD4, PLEK, PLEKHA2, PLEKHG2, PLEKHO1, PLEKHO2, PLIN2, PLPBP, PLXDC1, PLXDC2, PLXNA4,
PLXNB2, PMEPA1, PMP22, POLDIP3, PON3, POU2F2, PPM1H, PPP1R10, PPP1R11, PPP1R12A, PPP1R12C, PPP1R15A, PPP1R18, PPP1R3B, PPP4C, PPP4R2, PPP6R1, PPRC1, PRAG1, PRCP, PRDM1, PRDM2, PRKAB1, PRKAB2, PRKCD,
PRKCH, PRKX, PRMT2IP, PROKR1, PROS1, PRPF38B, PSD4, PSMB8, PTAFR, PTBP1, PTBP3, PTCHD1, PTGS1, PTGS2, PTK2B, PTMA, PTP4A2, PTP4A3, PTPN1, PTPN18, PTPN23, PTPN6, PTPRC, PTPRE, PTPRJ,
PTPRO, PXDC1, PXN, QRICH1, RAB11FIP5, RAB1A, RAB20, RAB32, RAB39A, RAB3IL1, RAB43, RAB7B, RAB8B, RABGEF1, RAC2, RACK1, RADX, RALB, RAP1B, RAP2C, RAPGEF2, RAPGEF5, RAPGEF6, RAPH1, RARS1,
RASA4, RASGEF1B, RASGRP3, RASSF3, RASSF4, RASSF5, RAVER1, RBBP6, RBBP8, RBM3, RBM39, RBM47, RBPJ, RBPMS, RCAN1, RCBTB2, RCC2, RCSD1, REL, RELA, RELB, RENBP, RETREG1, RFX1, RGL1,
RGS1, RGS10, RGS19, RGS2, RHBDF2, RHOA, RHOB, RHOBTB1, RHOC, RHOG, RHOH, RILPL2, RIN2, RIN3, RIOX1, RIPK3, RLF, RLIM, RNASE4, RNASE6, RNASEL, RNASET2, RNF111, RNF144B, RNF149,
RNF19B, RNF2, ROCK2, RPL10, RPL10A, RPL13, RPL18, RPL18A, RPL21, RPL23, RPL29, RPL3, RPL30, RPL35A, RPL7A, RPL7L1, RPLP0, RPLP1, RPLP2, RPS11, RPS2, RPS20, RPS25, RPS28, RPS29,
RPS3, RPS3A, RPS4X, RPS6, RPS6KA1, RPS9, RPSA, RPTOR, RRAD, RRAGC, RTN4RL1, RUBCNL, RUNX1, RYBP, S100A8, S100A9, SACK1G, SAMD4B, SASH3, SAV1, SBNO2, SCAMP2, SCPEP1, SDCBP, SDF2L1,
SEC24A, SELENOP, SELPLG, SEMA4D, SENP2, SERINC3, SERP1, SERPINE1, SERPINF1, SERTAD1, SF1, SF3B1, SFMBT1, SGK1, SGPL1, SH2B2, SH2B3, SH3BGRL3, SH3BP1, SH3BP2, SH3BP5, SH3GLB1, SH3KBP1, SH3PXD2A, SH3TC1,
SHC1, SIN3A, SIPA1, SIPA1L2, SKAP2, SKI, SKIL, SLA, SLAMF7, SLAMF8, SLC11A1, SLC11A2, SLC12A6, SLC15A3, SLC15A4, SLC16A10, SLC16A6, SLC1A5, SLC25A25, SLC25A30, SLC26A2, SLC29A1, SLC29A3, SLC2A5, SLC35B2,
SLC37A2, SLC38A12, SLC38A2, SLC38A8, SLC39A4, SLC40A1, SLC4A7, SLC66A3, SLC6A13, SLC6A6, SLC7A7, SLC7A8, SLC8A1, SLC9A9, SLCO2B1, SLF2, SLMAP, SMAD2, SMAD3, SMAD7, SMAGP, SMAP2, SMARCE1, SMCR8, SMG1,
SMIM3, SNAP23, SNX20, SNX29, SNX5, SNX8, SOCS3, SOWAHC, SPARC, SPATA13, SPI1, SPINT1, SPPL2A, SPTY2D1, SQSTM1, SRF, SRFBP1, SRGAP2, SRGN, SRSF2, SRSF3, SRSF6, SRSF7, SRXN1, SSH2,
ST3GAL1, ST3GAL5, ST3GAL6, ST6GALNAC4, ST8SIA6, STAB1, STARD8, STARD9, STAT3, STAT5A, STAT6, STEAP4, STING1, STK10, STK26, STK40, STX11, STX6, STX7, STXBP2, STYXL2, SUB1, SUN2, SUSD3, SUSD6,
SWAP70, SYK, SYNCRIP, SYNGR2, TAB2, TACC1, TAFA3, TAGAP, TAGLN2, TAL1, TANC2, TAPBP, TATDN2, TAX1BP3, TBC1D1, TBC1D15, TBC1D16, TBC1D2B, TBC1D9, TBK1, TBXAS1, TCERG1, TCIRG1, TCN2, TEC,
TENT2, TENT5A, TENT5C, TES, TET3, TFE3, TFEC, TFPI, TGFB1, TGFBI, TGFBR1, TGFBR2, TGIF1, TGIF2, TGM1, TGM2, TGS1, THEMIS2, TICAM1, TICAM2, TIMP2, TLN1, TLR1, TLR2, TLR4,
TLR5, TLR6, TLR7, TLR8, TLR9, TM6SF1, TMEM119, TMEM123, TMEM131L, TMEM132A, TMEM156, TMEM168, TMEM273, TMEM37, TMEM86A, TMEM88, TMOD3, TMSB4X, TNF, TNFAIP2, TNFAIP3, TNFRSF11A, TNFRSF12A, TNFRSF1A, TNFRSF1B,
TNFRSF21, TNFRSF8, TNFSF18, TNIP1, TNIP2, TNNI2, TOP1, TOR3A, TOX4, TP53, TPD52, TPM3, TPM4, TPP2, TRA2B, TRAF3, TRAF3IP3, TRAF5, TRAFD1, TREM2, TREX1, TRIB1, TRIM25, TRIM27, TRIM36,
TRIM47, TRPM2, TRPM4, TRPT1, TRPV2, TSPAN13, TSPAN33, TTC39B, TTC7A, TTPAL, TUBA1C, TUBB, TUBB6, TUFT1, TUT7, TWF2, TXNIP, TXNRD1, TYK2, TYROBP, UAP1L1, UBAP2L, UBASH3B, UBE2D2, UBE2D3,
UBE2F, UBE2G2, UBE2I, UBE2J1, UBE2Z, UBN1, UBXN4, UCP2, UGCG, ULBP1, UNC93B1, USP12, USP16, USP9X, UTP3, UVRAG, VAMP8, VASP, VAV1, VAV2, VMP1, VPS18, VPS26A, VPS37B, VRK1,
VRK2, VSIR, WAPL, WAS, WASF2, WASHC4, WDFY4, WDR1, WDR26, WDR81, WHRN, WIPF1, WNT10B, WSB1, XBP1, YTHDC1, YWHAG, YWHAH, YWHAZ, ZBTB11, ZBTB2, ZBTB42, ZBTB46, ZBTB7A, ZC3H12A,
ZC3H12C, ZC3H4, ZC3H7A, ZC3HAV1, ZCWPW1, ZDHHC5, ZEB2, ZFAND5, ZFHX3, ZFP36, ZFP90, ZMYND15, ZNF221, ZNF263, ZNF516, ZNF592, ZNF622, ZNF703, ZNRF1, ZNRF2, ZRSR2, ZSWIM4, ZSWIM6, ZYX

Study: GSE210580
Link: https://rummageo.com/term-search?q=GSE210580
